Organism: Homo sapiens
Source: Enrichr library LINCS L1000 Chem Pert
Set type: genes differentially expressed after treatment with a drug or compound
Resource: https://clue.io/

Up-regulated or higher (53):
- ASCL1 (achaete-scute family bHLH transcription factor 1)
- C1orf54 (chromosome 1 open reading frame 54)
- BATF (basic leucine zipper ATF-like transcription factor)
- COL1A1 (collagen type I alpha 1 chain)
- TBC1D31 (TBC1 domain family member 31)
- CRK (CRK proto-oncogene, adaptor protein)
- GPR12 (G protein-coupled receptor 12)
- CACYBP (calcyclin binding protein)
- CRISP3 (cysteine rich secretory protein 3)
- ATG12 (autophagy related 12)
- SFI1 (SFI1 centrin binding protein)
- EDA (ectodysplasin A)
- DLGAP4 (DLG associated protein 4)
- CDK2 (cyclin dependent kinase 2)
- CCP110 (centriolar coiled-coil protein 110)
- CTF1 (cardiotrophin 1)
- HTR5A (5-hydroxytryptamine receptor 5A)
- CPSF7 (cleavage and polyadenylation specific factor 7)
- APOE (apolipoprotein E)
- AKT3 (AKT serine/threonine kinase 3)
- ABL1 (ABL proto-oncogene 1, non-receptor tyrosine kinase)
- KLF3-AS1 (KLF3 antisense RNA 1)
- GNB5 (G protein subunit beta 5)
- RPL39L (ribosomal protein L39 like)
- CRISP1 (cysteine rich secretory protein 1)
- CDS2 (CDP-diacylglycerol synthase 2)
- MSH6 (mutS homolog 6)
- GLP2R (glucagon like peptide 2 receptor)
- CA12 (carbonic anhydrase 12)
- TANC2 (tetratricopeptide repeat, ankyrin repeat and coiled-coil containing 2)
- OXA1L (OXA1L mitochondrial inner membrane insertase)
- DNAJC9 (DnaJ heat shock protein family (Hsp40) member C9)
- TRIM13 (tripartite motif containing 13)
- TM4SF1 (transmembrane 4 L six family member 1)
- ARHGAP28 (Rho GTPase activating protein 28)
- PMAIP1 (phorbol-12-myristate-13-acetate-induced protein 1)
- CLCN7 (Cl-/H+ antiporter 7)
- NAXD (NAD(P)HX dehydratase)
- NOTCH1 (notch receptor 1)
- CBFA2T2 (CBFA2/RUNX1 partner transcriptional co-repressor 2)
- CLPX (caseinolytic mitochondrial matrix peptidase chaperone subunit X)
- BNIP3 (BCL2 interacting protein 3)
- CHRDL1 (chordin like 1)
- HESX1 (HESX homeobox 1)
- SNCA (synuclein alpha)
- B9D2 (B9 domain containing 2)
- GNG5 (G protein subunit gamma 5)
- CASP6 (caspase 6)
- FN1 (fibronectin 1)
- DSG2 (desmoglein 2)
- PPP2R5B (protein phosphatase 2 regulatory subunit B'beta)
- ERBB3 (erb-b2 receptor tyrosine kinase 3)
- KDSR (3-ketodihydrosphingosine reductase)

Down-regulated or lower (26):
ADAMTS7 ANGPT2 ANXA11 APAF1 CAPRIN1 CLTA DCUN1D4 DKFZP434A062 EPS8L2 FCMR FLJ42627 IL15 LHCGR NOP14-AS1 NPR2 NR2E3 NRIP2 NRIP3 PPP2R5D PTMA SLC35F2 TSKU WASHC3 XBP1 ZNF10
ZNF83

Gene set: CPC006 HA1E 24H-promazine hydrochloride-10.0
